Vinblastine (sulfate)_LoVo
Homo sapiens, Harmonizome dataset Tahoe Therapeutics Tahoe 100M Perturbation Atlas

Vinblastine (sulfate) perturbation in LoVo cell line (Tahoe Therapeutics)

Set type: drug perturbation
Association: gene-drug perturbation associations by differential expression of gene following drug perturbation
Measurement: gene expression by RNA-seq

Increased expression (100):
- GAPDH (glyceraldehyde-3-phosphate dehydrogenase)
- HSP90B1 (heat shock protein 90 beta family member 1)
- TXNRD1 (thioredoxin reductase 1)
- ASPH (aspartate beta-hydroxylase)
- GFPT1 (glutamine--fructose-6-phosphate transaminase 1)
- RPL13A (ribosomal protein L13a)
- MKI67 (marker of proliferation Ki-67)
- MT2A (metallothionein 2A)
- PRELID2 (PRELI domain containing 2)
- FAT1 (FAT atypical cadherin 1)
- NPM1 (nucleophosmin 1)
- SPTBN1 (spectrin beta, non-erythrocytic 1)
- HNRNPA1 (heterogeneous nuclear ribonucleoprotein A1)
- TOP2A (DNA topoisomerase II alpha)
- HSPA5 (heat shock protein family A (Hsp70) member 5)
- SMC4 (structural maintenance of chromosomes 4)
- SLC12A2 (solute carrier family 12 member 2)
- CENPF (centromere protein F)
- EIF1 (eukaryotic translation initiation factor 1)
- NUCKS1 (nuclear casein kinase and cyclin dependent kinase substrate 1)
- PKP2 (plakophilin 2)
- KLF5 (KLF transcription factor 5)
- HNRNPA2B1 (heterogeneous nuclear ribonucleoprotein A2/B1)
- TNFRSF21 (TNF receptor superfamily member 21)
- EREG (epiregulin)
- ARHGAP29 (Rho GTPase activating protein 29)
- GOLM2 (golgi membrane protein 2)
- RPLP0 (ribosomal protein lateral stalk subunit P0)
- ENO1 (enolase 1)
- TAX1BP1 (Tax1 binding protein 1)
- SLC7A11 (solute carrier family 7 member 11)
- DIAPH3 (diaphanous related formin 3)
- VCL (vinculin)
- GARS1 (glycyl-tRNA synthetase 1)
- HMGB2 (high mobility group box 2)
- EXT1 (exostosin glycosyltransferase 1)
- PHF3 (PHD finger protein 3)
- ACTG1 (actin gamma 1)
- CXADR (CXADR cell adhesion molecule)
- EGR1 (early growth response 1)
- ANLN (anillin, actin binding protein)
- ATXN1 (ataxin 1)
- ASNS (asparagine synthetase (glutamine-hydrolyzing))
- NFKBIZ (NFKB inhibitor zeta)
- RAD21 (RAD21 cohesin complex component)
- CCPG1 (cell cycle progression 1)
- IER3 (immediate early response 3)
- DDX5 (DEAD-box helicase 5)
- ERRFI1 (ERBB receptor feedback inhibitor 1)
- BZW1 (basic leucine zipper and W2 domains 1)
- MT1E (metallothionein 1E)
- SERPINE2 (serpin family E member 2)
- SEC24D (SEC24 homolog D, COPII component)
- ARL6IP1 (ARL6 interacting reticulophagy regulator 1)
- UGT1A6 (UDP glucuronosyltransferase family 1 member A6)
- ASPM (assembly factor for spindle microtubules)
- RFX3 (regulatory factor X3)
- KNL1 (kinetochore scaffold 1)
- MPP2 (MAGUK p55 scaffold protein 2)
- NAP1L1 (nucleosome assembly protein 1 like 1)
- CENPE (centromere protein E)
- PDZD8 (PDZ domain containing 8)
- MLLT3 (MLLT3 super elongation complex subunit)
- EFNA5 (ephrin A5)
- HNRNPK (heterogeneous nuclear ribonucleoprotein K)
- SLC25A5 (solute carrier family 25 member 5)
- SEMA3C (semaphorin 3C)
- GOLGB1 (golgin B1)
- MT1X (metallothionein 1X)
- ARL15 (ARF like GTPase 15)
- PTP4A2 (protein tyrosine phosphatase 4A2)
- WWOX (WW domain containing oxidoreductase)
- MLEC (malectin)
- MYO9A (myosin IXA)
- BCKDHB (branched chain keto acid dehydrogenase E1 subunit beta)
- TC2N (tandem C2 domains, nuclear)
- STRBP (spermatid perinuclear RNA binding protein)
- EIF2S2 (eukaryotic translation initiation factor 2 subunit beta)
- EEA1 (early endosome antigen 1)
- KIF20B (kinesin family member 20B)
- IFNGR1 (interferon gamma receptor 1)
- CKAP2 (cytoskeleton associated protein 2)
- PRC1 (protein regulator of cytokinesis 1)
- NAMPT (nicotinamide phosphoribosyltransferase)
- TMEM263 (transmembrane protein 263)
- HNRNPH1 (heterogeneous nuclear ribonucleoprotein H1)
- SUCO (SUN domain containing ossification factor)
- DEK (DEK proto-oncogene)
- RPL41 (ribosomal protein L41)
- SGO2 (shugoshin 2)
- RPL7 (ribosomal protein L7)
- NCOA7 (nuclear receptor coactivator 7)
- AREG (amphiregulin)
- MB21D2 (Mab-21 domain containing 2)
- IL18 (interleukin 18)
- ST13 (ST13 Hsp70 interacting protein)
- HERPUD1 (homocysteine inducible ER protein with ubiquitin like domain 1)
- CDH17 (cadherin 17)
- SERINC5 (serine incorporator 5)
- ZNF770 (zinc finger protein 770)

Decreased expression (100):
RPS6, TMSB10, GPRC5A, EZR, RPS19, F3, CEACAM5, RPLP1, FLNB, MSI2, GMDS, CALB1, MPRIP, UBE2H, RPL31, ESYT2, RPLP2, IL1RAPL1, RPS12, THSD4, RPL36, LRRFIP1, RPL37A, AKAP13, RPS8,
RPS14, DIAPH1, CLDN4, PABPC1, LGR5, FRMD5, RPS25, POTEF, HLA-B, RPS6KA5, ANXA11, RPS27, IFI27, JMJD1C, PKM, IGF2BP2, RPS21, RPS17, CUX1, PPP2R2A, ITGB4, S100A6, HSP90AA1, ZCCHC7, NPSR1,
RPL36A, SPINK13, RPL34, RPL18, AOPEP, RPS13, RPL28, SLK, MX1, BAIAP2L1, FOXO3, DDX60L, ACTN4, MCU, TSPAN8, COBL, TPM1, RREB1, P4HA1, SVIL, RAP1B, PARD3, RPL8, SLMAP, MYH14,
RBM25, TBC1D8, S100A11, PELI1, CARMIL1, ITGA6, MAML2, FBXO11, B4GALNT3, KRT19, CD9, GCNT3, ISG15, PIAS1, TMCC1, RCOR1, RABGEF1, MUC2, YWHAZ, TBL1X, BACE2, PITPNC1, RALA, JUP, BCL2L1
